Crizotinib (hydrochloride)_NCI-H460
Homo sapiens, Harmonizome dataset Tahoe Therapeutics Tahoe 100M Perturbation Atlas

Crizotinib (hydrochloride) perturbation in NCI-H460 cell line (Tahoe Therapeutics)

Set type: drug perturbation
Association: gene-drug perturbation associations by differential expression of gene following drug perturbation
Measurement: gene expression by RNA-seq

Increased expression (100):
- FN1 (fibronectin 1)
- CDH11 (cadherin 11)
- RGS2 (regulator of G protein signaling 2)
- SPTBN1 (spectrin beta, non-erythrocytic 1)
- EFNA5 (ephrin A5)
- CRIM1 (cysteine rich transmembrane BMP regulator 1)
- HNRNPA1 (heterogeneous nuclear ribonucleoprotein A1)
- DYNC1H1 (dynein cytoplasmic 1 heavy chain 1)
- LAMC1 (laminin subunit gamma 1)
- PGK1 (phosphoglycerate kinase 1)
- GRAMD1B (GRAM domain containing 1B)
- GDA (guanine deaminase)
- VIM (vimentin)
- FLNA (filamin A)
- LIMCH1 (LIM and calponin homology domains 1)
- MYOF (myoferlin)
- ITPRID2 (ITPR interacting domain containing 2)
- CANX (calnexin)
- TGFBR1 (transforming growth factor beta receptor 1)
- NRCAM (neuronal cell adhesion molecule)
- MCL1 (MCL1 apoptosis regulator, BCL2 family member)
- MYH9 (myosin heavy chain 9)
- SAMD4A (sterile alpha motif domain containing 4A)
- PABPC1 (poly(A) binding protein cytoplasmic 1)
- RAB3B (RAB3B, member RAS oncogene family)
- NPM1 (nucleophosmin 1)
- BZW1 (basic leucine zipper and W2 domains 1)
- CTSL (cathepsin L)
- COL5A2 (collagen type V alpha 2 chain)
- HSPA8 (heat shock protein family A (Hsp70) member 8)
- APP (amyloid beta precursor protein)
- NEK7 (NIMA related kinase 7)
- EPB41L3 (erythrocyte membrane protein band 4.1 like 3)
- ASPH (aspartate beta-hydroxylase)
- PITPNC1 (phosphatidylinositol transfer protein cytoplasmic 1)
- FLNB (filamin B)
- HSP90AB1 (heat shock protein 90 alpha family class B member 1)
- PYGL (glycogen phosphorylase L)
- CD109 (CD109 molecule)
- ZBTB38 (zinc finger and BTB domain containing 38)
- DGKD (diacylglycerol kinase delta)
- SLC2A3 (solute carrier family 2 member 3)
- RPS4X (ribosomal protein S4 X-linked)
- LAMB1 (laminin subunit beta 1)
- STC2 (stanniocalcin 2)
- TRIO (trio Rho guanine nucleotide exchange factor)
- SPTAN1 (spectrin alpha, non-erythrocytic 1)
- ERRFI1 (ERBB receptor feedback inhibitor 1)
- APLP2 (amyloid beta precursor like protein 2)
- TNIP1 (TNFAIP3 interacting protein 1)
- TGFBI (transforming growth factor beta induced)
- VCL (vinculin)
- TM4SF1 (transmembrane 4 L six family member 1)
- SERPINB2 (serpin family B member 2)
- RPL4 (ribosomal protein L4)
- EIF4B (eukaryotic translation initiation factor 4B)
- TNFAIP3 (TNF alpha induced protein 3)
- COL8A1 (collagen type VIII alpha 1 chain)
- CAPN2 (calpain 2)
- TMX4 (thioredoxin related transmembrane protein 4)
- EEF2 (eukaryotic translation elongation factor 2)
- BDNF (brain derived neurotrophic factor)
- MSN (moesin)
- ABL1 (ABL proto-oncogene 1, non-receptor tyrosine kinase)
- ADAR (adenosine deaminase RNA specific)
- PPP1R15A (protein phosphatase 1 regulatory subunit 15A)
- PDIA4 (protein disulfide isomerase family A member 4)
- MKI67 (marker of proliferation Ki-67)
- SRGAP1 (SLIT-ROBO Rho GTPase activating protein 1)
- SLC7A2 (solute carrier family 7 member 2)
- ZC3HAV1 (zinc finger CCCH-type containing, antiviral 1)
- SLC2A13 (solute carrier family 2 member 13)
- DDX3X (DEAD-box helicase 3 X-linked)
- PPFIA4 (PPFI scaffold protein A4)
- RPL7 (ribosomal protein L7)
- CAB39 (calcium binding protein 39)
- BCAR3 (BCAR3 adaptor protein, NSP family member)
- LAMA1 (laminin subunit alpha 1)
- CKAP5 (cytoskeleton associated protein 5)
- CEP250 (centrosomal protein 250)
- PM20D1 (peptidase M20 domain containing 1)
- OS9 (OS9 endoplasmic reticulum lectin)
- PCBP3 (poly(rC) binding protein 3)
- IGF2BP3 (insulin like growth factor 2 mRNA binding protein 3)
- BMERB1 (bMERB domain containing 1)
- NFE2L1 (NFE2 like bZIP transcription factor 1)
- PPFIBP1 (PPFIB scaffold protein 1)
- BMAL2 (basic helix-loop-helix ARNT like 2)
- GANAB (glucosidase II alpha subunit)
- GPRIN3 (GPRIN family member 3)
- CFLAR (CASP8 and FADD like apoptosis regulator)
- IGF1R (insulin like growth factor 1 receptor)
- RPL3 (ribosomal protein L3)
- DNAJC5 (DnaJ heat shock protein family (Hsp40) member C5)
- ANO6 (anoctamin 6)
- HNRNPH1 (heterogeneous nuclear ribonucleoprotein H1)
- IGF2R (insulin like growth factor 2 receptor)
- SEPTIN10 (septin 10)
- CD274 (CD274 molecule)
- ARGLU1 (arginine and glutamate rich 1)

Decreased expression (100):
- GAPDH (glyceraldehyde-3-phosphate dehydrogenase)
- HSP90B1 (heat shock protein 90 beta family member 1)
- CD55 (CD55 molecule (Cromer blood group))
- FTL (ferritin light chain)
- TMSB10 (thymosin beta 10)
- CXCL8 (C-X-C motif chemokine ligand 8)
- PDE4D (phosphodiesterase 4D)
- RPS6 (ribosomal protein S6)
- HSPA5 (heat shock protein family A (Hsp70) member 5)
- RPLP1 (ribosomal protein lateral stalk subunit P1)
- RPL35A (ribosomal protein L35a)
- FTH1 (ferritin heavy chain 1)
- PLCB1 (phospholipase C beta 1)
- SPAG9 (sperm associated antigen 9)
- RPS8 (ribosomal protein S8)
- P4HB (prolyl 4-hydroxylase subunit beta)
- RPS19 (ribosomal protein S19)
- RPL37A (ribosomal protein L37a)
- PDIA3 (protein disulfide isomerase family A member 3)
- NALF1 (NALCN channel auxiliary factor 1)
- SPOCK1 (SPARC (osteonectin), cwcv and kazal like domains proteoglycan 1)
- KMT2E (lysine methyltransferase 2E (inactive))
- PTMA (prothymosin alpha)
- EGR1 (early growth response 1)
- DPP10 (dipeptidyl peptidase like 10)
- PDE3A (phosphodiesterase 3A)
- HSP90AA1 (heat shock protein 90 alpha family class A member 1)
- ARIH1 (ariadne RBR E3 ubiquitin protein ligase 1)
- WSB1 (WD repeat and SOCS box containing 1)
- NDRG1 (N-myc downstream regulated 1)
- ACTG1 (actin gamma 1)
- RBPJ (recombination signal binding protein for immunoglobulin kappa J region)
- B2M (beta-2-microglobulin)
- ERO1A (endoplasmic reticulum oxidoreductase 1 alpha)
- GARS1 (glycyl-tRNA synthetase 1)
- HILPDA (hypoxia inducible lipid droplet associated)
- RPL36 (ribosomal protein L36)
- RPL34 (ribosomal protein L34)
- RPL28 (ribosomal protein L28)
- IER3 (immediate early response 3)
- PLEKHA5 (pleckstrin homology domain containing A5)
- POTEF (POTE ankyrin domain family member F)
- NUP58 (nucleoporin 58)
- RPL12 (ribosomal protein L12)
- FBXO11 (F-box protein 11)
- WDR45B (WD repeat domain 45B)
- S100A10 (S100 calcium binding protein A10)
- MT2A (metallothionein 2A)
- GBE1 (1,4-alpha-glucan branching enzyme 1)
- RAB7A (RAB7A, member RAS oncogene family)
- RPL31 (ribosomal protein L31)
- RPL26 (ribosomal protein L26)
- PRKN (parkin RBR E3 ubiquitin protein ligase)
- NAP1L1 (nucleosome assembly protein 1 like 1)
- HSPD1 (heat shock protein family D (Hsp60) member 1)
- NR4A2 (nuclear receptor subfamily 4 group A member 2)
- GNAS (GNAS complex locus)
- PFN1 (profilin 1)
- RPS14 (ribosomal protein S14)
- RTN4 (reticulon 4)
- ASTN2 (astrotactin 2)
- ASH1L (ASH1 like histone lysine methyltransferase)
- S100A6 (S100 calcium binding protein A6)
- RPL9 (ribosomal protein L9)
- RPS16 (ribosomal protein S16)
- SQSTM1 (sequestosome 1)
- RBM39 (RNA binding motif protein 39)
- MKLN1 (muskelin 1)
- RPLP2 (ribosomal protein lateral stalk subunit P2)
- RPL5 (ribosomal protein L5)
- IARS1 (isoleucyl-tRNA synthetase 1)
- ABL2 (ABL proto-oncogene 2, non-receptor tyrosine kinase)
- RPL37 (ribosomal protein L37)
- RACK1 (receptor for activated C kinase 1)
- ARID4B (AT-rich interaction domain 4B)
- CHD1 (chromodomain helicase DNA binding protein 1)
- LOC102724023 (glutamine amidotransferase class 1 domain containing 3B)
- RABGEF1 (RAB guanine nucleotide exchange factor 1)
- RPS12 (ribosomal protein S12)
- RPL35 (ribosomal protein L35)
- COL4A5 (collagen type IV alpha 5 chain)
- USP3 (ubiquitin specific peptidase 3)
- ATP1B3 (ATPase Na+/K+ transporting subunit beta 3)
- RPL19 (ribosomal protein L19)
- CITED2 (Cbp/p300 interacting transactivator with ED-rich tail 2)
- RPS25 (ribosomal protein S25)
- RAB1A (RAB1A, member RAS oncogene family)
- SLC38A2 (solute carrier family 38 member 2)
- RNF145 (ring finger protein 145)
- TPT1 (tumor protein, translationally-controlled 1)
- RPS27 (ribosomal protein S27)
- VDAC1 (voltage dependent anion channel 1)
- RPL17-C18orf32 (RPL17-C18orf32 readthrough)
- MAP3K2 (mitogen-activated protein kinase kinase kinase 2)
- RPLP0 (ribosomal protein lateral stalk subunit P0)
- SERPINE2 (serpin family E member 2)
- RPS21 (ribosomal protein S21)
- TBCA (tubulin folding cofactor A)
- PHLDA1 (pleckstrin homology like domain family A member 1)
- TFG (trafficking from ER to golgi regulator)
